Organism: Homo sapiens
Source: Harmonizome dataset NIBR DRUG-seq U2OS MoA Box Gene Expression Profiles
Set type: drug perturbation
Association: gene-drug perturbation associations by differential expression of gene following drug perturbation
Measurement: gene expression by RNA-seq

Increased expression (193):
HMGA1, IGFBP6, EIF4EBP1, SNX8, MFSD2B, KRT18, RPLP2, ELF3, RPS5, RPL18, APRT, DHRS3, RNF187, UPP1, TIMP1, EFHD2, COX8A, GUK1, RPS15, TINAGL1, RPL18A, MDK, SNRPB, RPS11, COX5B,
CIB1, KRT8, SRMS, CCNI, UBA52, GPX4, GSTP1, SCD, ATOX1, EIF5AL1, RPL28, TUFM, C19orf33, IMPDH2, ECH1, TWF2, POLR2E, EIF3G, LOC112694756, PHPT1, TIMM17B, LTBP3, DNPH1, UBB, SSNA1,
NHP2, SNRPA, EIF3C, RPS28, NDUFA11, STX10, LSM7, C12orf57, RPL35A, RPL37A, FLNB, RPS19, PDLIM4, YDJC, SCAND1, KRT81, NPPB, GSDMD, TSPO, POLR2F, RPS3, BOP1, EIF6, MRPL13, CD70,
TGM2, PITX1, EHBP1L1, KLK6, RPS29, METTL26, SDC4, RPL36, MRPL12, TIMM44, S100A9, MYL2, SIPA1, CENPM, ZNRD2, NUDC, FAU, POLD2, SLC25A6, COX6B1, GET3, MFAP2, CTSH, DDIT4, GAPDH,
DPM3, CST3, ECI1, SIGIRR, CD151, FAM89B, HSD17B10, CCT7, GADD45GIP1, GALE, PES1, VPS28, SREBF1, PRMT1, IFFO2, MCM7, WDR46, RPS21, TKT, OXA1L, RAD9A, MZT2A, LGALS1, RPL35, SLC25A10,
NINJ1, RPL38, TBCB, CAPNS1, IFRD2, AP2S1, ELOB, GPX1, NPC2, APOBEC3B, SNAPC2, RPS9, NDUFA3, CDC20, TMEM132A, MRPS34, PKMYT1, TPM2, SEMA7A, UQCR11, BLVRB, SSR4, UQCC3, PTGES2, MFGE8,
SHMT2, RPL41, NDUFS7, POLR2L, NDUFAF3, NDUFB7, MVP, ASL, UQCRC1, RPS18, RPLP1, EXOSC4, CST5, ERI3, RPS16, TOM1, TRAP1, CRABP2, TRMU, SFTPA2, RNASEH2C, RHOF, ABCG1, MIIP, SLC3A2,
PPP1R15A, ADRM1, ZNF90, ROMO1, RSL1D1, HSPB1, CISD3, PGP, MBD3L2B, ATP6V1F, TMEM205, PHB2, MRPL54, RRP1B, NOC4L, ARSI, PRPF8, MRPL52

Decreased expression (200):
CLPTM1L, CAV1, LRRC37B, S100A10, MSMO1, FSTL1, CRYAB, TPT1, CNBP, RTN4, TPM1, ARMCX2, AMIGO2, COPS4, EIF1, RHOBTB1, RAN, CDKN3, ID1, CD9, GLS2, SRSF3, TAF9, MAGED1, VIM,
FTH1, PCLO, DUSP14, HNRNPDL, TPST2, UBE2E3, LSM5, DDX5, RPS20, NREP, MAP3K7CL, SUMO2, HERPUD1, TMED10, EIF4A2, ERH, PMAIP1, SRSF9, TUBB6, KLHDC10, PITPNB, PIK3C2A, YBX1, ARL6IP1, ARL6IP5,
CHCHD1, TM2D2, RPS3A, RXYLT1, KCNK1, COL13A1, UBE2F, TARDBP, TMSB4X, DUSP12, MTO1, MAGEA4, CNIH1, UBXN2B, GNAS, RBM3, RPL9, TMEM167A, TRIP12, YBX3, PPA2, PPP3CA, EMP1, OLA1, CCT4,
HINT1, LRRC42, DR1, PITX2, SLC2A3, ARMC10, POLR2A, CSTF3, MYL12A, STMN1, ARPC2, OSBPL10, RHOA, BEST1, GLRX, SEPTIN2, SND1, NR2F2, UBE2D2, RAD23B, ZNF655, C12orf75, GTF2A2, ST13, NDUFC2-KCTD14,
ATP5PB, USP33, NHSL2, ZNF185, MAGT1, MTHFD2, PCLAF, CCT6A, DNAJC25-GNG10, CDC42SE2, PCMT1, CACUL1, PABPC4, ANXA5, RBM15, SARAF, B2M, ASCC3, C1orf52, MORF4L1, COBL, ZBTB39, PDZD11, FOXD1, SLC25A21,
GABPA, CCDC88A, SOAT2, TNNC1, NSMCE3, CCDC47, TYW2, ST6GALNAC5, CRELD2, SOS2, NNMT, OXSM, RPF1, IER3IP1, CMTM3, PSMA1, SEC11A, TRAPPC12, MZT1, CFH, DPEP2, SCHIP1, TAFA5, HMGB2, DDX17,
WDR25, LDHB, LSM1, MAGEA1, FNBP1, PRKRA, TPGS2, NCBP2AS2, SF3B1, PDIA6, PRAME, NUDT11, EIF4G2, PSMD9, DNAJC3, GGH, CENPW, ODF2L, SEPTIN11, CALM2, IRGQ, ADIPOR1, HSP90AA1, MPC1, GPBP1,
LGALSL, TYW3, RPL4, NCK2, MGAT5B, ARL3, RAD17, PALLD, MPLKIP, ELAVL1, PRDX3, TMED2, ZNF33B, MAP1B, DYNLL1, RPS8, ZSCAN29, STIL, RPL7, CPOX, UBE2V2, NOG, PBK, AGTPBP1, SLC30A1

Set: AE-67-FF84_10uM
Dose=10uM, 4-(4-(3-(Trifluoromethyl)phenyl)-2-thiazolyl)benzoic acid, Retinoid RXRalpha Agonists;Retinoid RARalpha Agonists targeting RARA, RXRA (Novartis, 1483724)
Link: https://pubchem.ncbi.nlm.nih.gov/compound/1483724
